Organism: Homo sapiens
Source: Enrichr library LINCS L1000 Chem Pert
Set type: genes differentially expressed after treatment with a drug or compound
Resource: https://clue.io/

Up-regulated or higher (46):
ATP5F1D, ZNF821, PLXDC1, RPA1, ITGB3, RFPL2, SLC22A1, PRY, PLXNA1, SLC3A2, CASKIN2, CEP104, ITGB3BP, RFX1, PTK2B, RREB1, POLR3F, SRPK3, SRC, PLP1, PPP1R14B, SLC38A7, EPS8, SPINK2, SNAPC3,
NPEPL1, CLCNKB, SERPINB13, MAU2, IFNA2, RPL18, KAT7, AAGAB, SSTR3, PNLIPRP2, SIKE1, NR2F6, SPPL2B, SOD2, DNAH9, KNOP1, REEP4, PODXL, ELF5, RASA3, KHDRBS3

Down-regulated or lower (29):
- CHPT1 (choline phosphotransferase 1)
- TFDP1 (transcription factor Dp-1)
- LHX1 (LIM homeobox 1)
- GPATCH3 (G-patch domain containing 3)
- DECR2 (2,4-dienoyl-CoA reductase 2)
- CD86 (CD86 molecule)
- HROB (homologous recombination factor with OB-fold)
- OXCT1 (3-oxoacid CoA-transferase 1)
- ARHGAP15 (Rho GTPase activating protein 15)
- CDC42BPA (CDC42 binding protein kinase alpha)
- WASF3 (WASP family member 3)
- MYL9 (myosin light chain 9)
- COPS2 (COP9 signalosome subunit 2)
- ATP5MJ (ATP synthase membrane subunit j)
- FASTKD1 (FASTK mitochondrial RNA regulator 1)
- UTP25 (UTP25 small subunit processome component)
- CAMK2B (calcium/calmodulin dependent protein kinase II beta)
- ITGB5 (integrin subunit beta 5)
- DHRS2 (dehydrogenase/reductase 2)
- FCER1G (Fc epsilon receptor Ig)
- ADCY9 (adenylate cyclase 9)
- PRUNE1 (prune exopolyphosphatase 1)
- DAXX (death domain associated protein)
- WIPI1 (WD repeat domain, phosphoinositide interacting 1)
- RPN1 (ribophorin I)
- LSR (lipolysis stimulated lipoprotein receptor)
- GRIN1 (glutamate ionotropic receptor NMDA type subunit 1)
- DOCK6 (dedicator of cytokinesis 6)
- BTN3A1 (butyrophilin subfamily 3 member A1)

Set: CPC013 MCF7 6H-raltitrexed-10.0
